Gene list: NLS144 Changed Genes In Cerebellum Of 10 Mon S46 HD Mice GSE3248
Species: Mus musculus
Database: Enrichr library HDSigDB Mouse 2021
Study: GSE3248
Set type: gene signatures collected for Huntington's disease research
Resource: https://www.hdinhd.org/

Genes (29):
- Alcam (activated leukocyte cell adhesion molecule)
- Aldoc (aldolase C, fructose-bisphosphate)
- Atp2a3 (ATPase, Ca++ transporting, ubiquitous)
- Basp1 (brain abundant, membrane attached signal protein 1)
- Casp3 (caspase 3)
- Ddx3y (DEAD box helicase 3, Y-linked)
- Fam107b (family with sequence similarity 107, member B)
- Gas2 (growth arrest specific 2)
- Homer3 (homer scaffolding protein 3)
- Igfbp5 (insulin-like growth factor binding protein 5)
- Inpp5a (inositol polyphosphate-5-phosphatase A)
- Itpr1 (inositol 1,4,5-trisphosphate receptor 1)
- Kalrn (kalirin, RhoGEF kinase)
- Kcnma1 (potassium large conductance calcium-activated channel, subfamily M, alpha member 1)
- Marcks (myristoylated alanine rich protein kinase C substrate)
- Nptx1 (neuronal pentraxin 1)
- Nsg1 (neuron specific gene family member 1)
- Pcp4 (Purkinje cell protein 4)
- Ppp1r17 (protein phosphatase 1, regulatory subunit 17)
- Ptpn22 (protein tyrosine phosphatase, non-receptor type 22 (lymphoid))
- Pvalb (parvalbumin)
- Rgs8 (regulator of G-protein signaling 8)
- Ryr3 (ryanodine receptor 3)
- Slc1a6 (solute carrier family 1 (high affinity aspartate/glutamate transporter), member 6)
- Sptbn2 (spectrin beta, non-erythrocytic 2)
- Sycp1 (synaptonemal complex protein 1)
- Tmem119 (transmembrane protein 119)
- Uty (ubiquitously transcribed tetratricopeptide repeat containing, Y-linked)
- Xist (inactive X specific transcripts)
